Organism: Homo sapiens
Source: Harmonizome dataset LINCS L1000 CMAP Signatures of Differentially Expressed Genes for Small Molecules
Set type: small molecule perturbation
Association: gene-small molecule associations by differential expression of gene following small molecule perturbation
Measurement: gene expression by L1000 assay

Increased expression (33):
- IGF1 (insulin like growth factor 1)
- MME (membrane metalloendopeptidase)
- DCLK1 (doublecortin like kinase 1)
- HOXA10 (homeobox A10)
- DEGS1 (delta 4-desaturase, sphingolipid 1)
- PLK2 (polo like kinase 2)
- TUBB2A (tubulin beta 2A class IIa)
- GPM6B (glycoprotein M6B)
- PRG2 (proteoglycan 2, pro eosinophil major basic protein)
- CD24 (CD24 molecule)
- DDIT4 (DNA damage inducible transcript 4)
- CXADR (CXADR cell adhesion molecule)
- DEPP1 (DEPP autophagy regulator 1)
- OLFM4 (olfactomedin 4)
- CAVIN3 (caveolae associated protein 3)
- TGFBR2 (transforming growth factor beta receptor 2)
- RTN2 (reticulon 2)
- TYRP1 (tyrosinase related protein 1)
- RAB27A (RAB27A, member RAS oncogene family)
- PEG10 (paternally expressed 10)
- 1060P11.3
- HSPG2 (heparan sulfate proteoglycan 2)
- LUM (lumican)
- PTN (pleiotrophin)
- NEFH (neurofilament heavy chain)
- CSTA (cystatin A)
- ARG2 (arginase 2)
- DCT (dopachrome tautomerase)
- MMD (monocyte to macrophage differentiation associated)
- EPAS1 (endothelial PAS domain protein 1)
- HLA-DQA1 (major histocompatibility complex, class II, DQ alpha 1)
- RGCC (regulator of cell cycle)
- CHAC1 (ChaC glutathione specific gamma-glutamylcyclotransferase 1)

Decreased expression (34):
- ESR1 (estrogen receptor 1)
- BST2 (bone marrow stromal cell antigen 2)
- POLB (DNA polymerase beta)
- CRISP3 (cysteine rich secretory protein 3)
- SRC (SRC proto-oncogene, non-receptor tyrosine kinase)
- DUSP5 (dual specificity phosphatase 5)
- SLC1A1 (solute carrier family 1 member 1)
- RBP1 (retinol binding protein 1)
- RGS4 (regulator of G protein signaling 4)
- NFAT5 (nuclear factor of activated T cells 5)
- GLUL (glutamate-ammonia ligase)
- COL5A2 (collagen type V alpha 2 chain)
- MUC1 (mucin 1, cell surface associated)
- FAM8A1 (family with sequence similarity 8 member A1)
- AXL (AXL receptor tyrosine kinase)
- MN1 (MN1 proto-oncogene, transcriptional regulator)
- KLF10 (KLF transcription factor 10)
- SF1 (splicing factor 1)
- FAM30A (family with sequence similarity 30 member A)
- SLC27A2 (solute carrier family 27 member 2)
- LAMP5 (lysosome associated membrane protein 5)
- ISG15 (ISG15 ubiquitin like modifier)
- HOPX (HOP homeobox)
- KRT7 (keratin 7)
- GPRC5A (G protein-coupled receptor class C group 5 member A)
- STAT1 (signal transducer and activator of transcription 1)
- AMFR (autocrine motility factor receptor)
- CPS1 (carbamoyl-phosphate synthase 1)
- AGR2 (anterior gradient 2, protein disulphide isomerase family member)
- SATB1 (SATB homeobox 1)
- MAP7 (microtubule associated protein 7)
- CDCA4 (cell division cycle associated 4)
- INHBA (inhibin subunit beta A)
- RHOBTB3 (Rho related BTB domain containing 3)

Gene list: BRD-K32101742_-666_MCF7_6.0_h_10.0_um
